# hydrocotarnine-6827

Organism: Homo sapiens
Source: Harmonizome dataset CMAP Signatures of Differentially Expressed Genes for Small Molecules
Set type: small molecule perturbation
Association: gene-small molecule associations by differential expression of gene following small molecule perturbation
Measurement: gene expression by microarray

Increased expression (100):
- ACBD4 (acyl-CoA binding domain containing 4)
- ADGRG1 (adhesion G protein-coupled receptor G1)
- AKT2 (AKT serine/threonine kinase 2)
- ARHGAP26 (Rho GTPase activating protein 26)
- ARMCX4 (armadillo repeat containing X-linked 4)
- ARNT (aryl hydrocarbon receptor nuclear translocator)
- ARSA (arylsulfatase A)
- ART1 (ADP-ribosyltransferase 1)
- ARTN (artemin)
- ATP2A2 (ATPase sarcoplasmic/endoplasmic reticulum Ca2+ transporting 2)
- BST2 (bone marrow stromal cell antigen 2)
- CACNA1A (calcium voltage-gated channel subunit alpha1 A)
- CALCB (calcitonin related polypeptide beta)
- CD58 (CD58 molecule)
- CFAP69 (cilia and flagella associated protein 69)
- CLCN4 (Cl-/H+ antiporter 4)
- CNOT9 (CCR4-NOT transcription complex subunit 9)
- CRHR2 (corticotropin releasing hormone receptor 2)
- CTSZ (cathepsin Z)
- CXCR4 (C-X-C motif chemokine receptor 4)
- DDX60 (DExD/H-box helicase 60)
- DMP1 (dentin matrix acidic phosphoprotein 1)
- DOC2B (double C2 domain beta)
- ELK3 (ETS transcription factor ELK3)
- EPHX2 (epoxide hydrolase 2)
- ERG28 (ergosterol biosynthesis 28 homolog)
- ETNK2 (ethanolamine kinase 2)
- FGF1 (fibroblast growth factor 1)
- FKBP5 (FKBP prolyl isomerase 5)
- FLOT1 (flotillin 1)
- GNRH2 (gonadotropin releasing hormone 2)
- GREB1L (GREB1 like retinoic acid receptor coactivator)
- HAAO (3-hydroxyanthranilate 3,4-dioxygenase)
- HMOX1 (heme oxygenase 1)
- HNRNPM (heterogeneous nuclear ribonucleoprotein M)
- HOXA7 (homeobox A7)
- HSPG2 (heparan sulfate proteoglycan 2)
- IFI27 (interferon alpha inducible protein 27)
- IFI6 (interferon alpha inducible protein 6)
- IFIH1 (interferon induced with helicase C domain 1)
- IFIT1 (interferon induced protein with tetratricopeptide repeats 1)
- IFITM1 (interferon induced transmembrane protein 1)
- IL9R (interleukin 9 receptor)
- INSR (insulin receptor)
- IRF9 (interferon regulatory factor 9)
- ISG15 (ISG15 ubiquitin like modifier)
- ITGA7 (integrin subunit alpha 7)
- ITGB3 (integrin subunit beta 3)
- KAT6A (lysine acetyltransferase 6A)
- KCND3 (potassium voltage-gated channel subfamily D member 3)
- KLHDC8A (kelch domain containing 8A)
- KRT9 (keratin 9)
- LILRB3 (leukocyte immunoglobulin like receptor B3)
- LMTK2 (lemur tail kinase 2)
- LRP12 (LDL receptor related protein 12)
- LTC4S (leukotriene C4 synthase)
- MAPK14 (mitogen-activated protein kinase 14)
- MARK2 (microtubule affinity regulating kinase 2)
- NBL1 (NBL1, DAN family BMP antagonist)
- NF1 (neurofibromin 1)
- NKX2-8 (NK2 homeobox 8)
- NTRK1 (neurotrophic receptor tyrosine kinase 1)
- OAS1 (2'-5'-oligoadenylate synthetase 1)
- OASL (2'-5'-oligoadenylate synthetase like)
- OBSCN (obscurin, cytoskeletal calmodulin and titin-interacting RhoGEF)
- PCDHA3 (protocadherin alpha 3)
- PDE4DIP (phosphodiesterase 4D interacting protein)
- PHLPP2 (PH domain and leucine rich repeat protein phosphatase 2)
- POFUT1 (protein O-fucosyltransferase 1)
- PON1 (paraoxonase 1)
- RAPGEF5 (Rap guanine nucleotide exchange factor 5)
- RB1 (RB transcriptional corepressor 1)
- RETN (resistin)
- RGS4 (regulator of G protein signaling 4)
- RIGI (RNA sensor RIG-I)
- RNF125 (ring finger protein 125)
- RPL7 (ribosomal protein L7)
- RUNX1 (RUNX family transcription factor 1)
- SHANK2 (SH3 and multiple ankyrin repeat domains 2)
- SIGLEC7 (sialic acid binding Ig like lectin 7)
- SIK3 (SIK family kinase 3)
- SLC66A1 (solute carrier family 66 member 1)
- SLC7A8 (solute carrier family 7 member 8)
- SNN (stannin)
- SNTA1 (syntrophin alpha 1)
- SP100 (SP100 nuclear body protein)
- SP110 (SP110 nuclear body protein)
- SPRED2 (sprouty related EVH1 domain containing 2)
- SPRR1B (small proline rich protein 1B)
- SYNGR1 (synaptogyrin 1)
- SYNJ1 (synaptojanin 1)
- TAPBP (TAP binding protein)
- TBR1 (T-box brain transcription factor 1)
- TCL1B (TCL1 family AKT coactivator B)
- TCP11L1 (t-complex 11 like 1)
- TNS1 (tensin 1)
- UBA7 (ubiquitin like modifier activating enzyme 7)
- USP46 (ubiquitin specific peptidase 46)
- VPS9D1 (VPS9 domain containing 1)
- ZNF528 (zinc finger protein 528)

Decreased expression (96):
ACTR3B ANKS1A ANP32A-IT1 APOD ASB7 ATP13A2 BCAS1 BCL9 BCOR CAPRIN2 CBX7 CBX8 CD302 CEP97 CHST7 CLIP4 COBL CORO1A DEAF1 DGKE DMTN DNAJC13 DSPP DVL1 DYRK3
EIF5A2 FAM110B FAM169A FAM204A FBXW12 FKBP10 GNB1L GNG7 GSTT4 GUSBP3 HS1BP3 IL20RA IQSEC2 KDM7A KLHL25 KLHL27 LGALS4 LGR4 LRFN3 MAP1S MICAL1 MTCL1 MVP NDEL1 NDST2
NHLRC2 PAQR6 PIM1 PIM2 PLEKHB1 PLEKHO2 PMM1 POLL PRF1 PTPRE RAB33B RBL1 RNF19A RWDD3 SDC3 SIRAL2 SLC12A6 SLC38A12 SLC9A5 SLC9A8 SOX12 SSBP3 STAG3L1 STAG3L4 STIMATE
STXBP2 SUZ12P1 SYNGR3 TBX19 TESK1 TLR5 TRPV1 USP5 VAV1 VCPIP1 VGF WDR62 YEATS2 YIPF3 ZBTB3 ZNF141 ZNF280D ZNF286A ZNF516 ZNF747 ZNF778
